Organism: Homo sapiens
Source: Enrichr library LINCS L1000 Chem Pert
Set type: genes differentially expressed after treatment with a drug or compound
Resource: https://clue.io/

Up-regulated or higher (19):
ALPG, DOCK6, CASP6, ERAP1, CASP10, FOXJ3, ACTG1, GREM2, WDR26, CGGBP1, BCL7A, BAIAP2, CIB2, AKR1C1, BBX, GRTP1, ASMT, GNL3L, ATF7IP

Down-regulated or lower (35):
- ALDH9A1 (aldehyde dehydrogenase 9 family member A1)
- APMAP (adipocyte plasma membrane associated protein)
- ARID4B (AT-rich interaction domain 4B)
- ATP2B2 (ATPase plasma membrane Ca2+ transporting 2)
- AUP1 (AUP1 lipid droplet regulating VLDL assembly factor)
- BRD3OS (BRD3 opposite strand)
- CD163 (CD163 molecule)
- CDC14B (cell division cycle 14B)
- CEP76 (centrosomal protein 76)
- COPS7B (COP9 signalosome subunit 7B)
- CPD (carboxypeptidase D)
- CYLD (CYLD lysine 63 deubiquitinase)
- DBI (diazepam binding inhibitor, acyl-CoA binding protein)
- DTNA (dystrobrevin alpha)
- ECPAS (Ecm29 proteasome adaptor and scaffold)
- ENPP1 (ectonucleotide pyrophosphatase/phosphodiesterase 1)
- GOLT1B (golgi transport 1B)
- HLA-DRA (major histocompatibility complex, class II, DR alpha)
- HMOX1 (heme oxygenase 1)
- HTR5A (5-hydroxytryptamine receptor 5A)
- JAG2 (jagged canonical Notch ligand 2)
- LIMCH1 (LIM and calponin homology domains 1)
- MARS1 (methionyl-tRNA synthetase 1)
- NPEPL1 (aminopeptidase like 1)
- PGAM1 (phosphoglycerate mutase 1)
- PKLR (pyruvate kinase L/R)
- PLCE1 (phospholipase C epsilon 1)
- PLEKHH3 (pleckstrin homology, MyTH4 and FERM domain containing H3)
- PPP1R14B (protein phosphatase 1 regulatory inhibitor subunit 14B)
- REEP4 (receptor accessory protein 4)
- RELB (RELB proto-oncogene, NF-kB subunit)
- SHTN1 (shootin 1)
- TAF4 (TATA-box binding protein associated factor 4)
- TJAP1 (tight junction associated protein 1)
- ZNF821 (zinc finger protein 821)

Gene list: CPC004 MCF7 6H-carbinoxamine maleate-10.0
